Organism: Homo sapiens
Source: Enrichr library LINCS L1000 Chem Pert
Set type: genes differentially expressed after treatment with a drug or compound
Resource: https://clue.io/

Up-regulated or higher (46):
ABCE1 ADAM17 AFF1 ANKRD12 AP1M2 APOC4 APOD ARHGAP25 ARHGEF6 ASGR2 ASH1L ASRGL1 BIRC3 BRCA2 C5 C6orf62 CACNG5 CCDC22 CCR9 CD81 CEP104 CLN3 DKFZP434A062 ELF5 FOXC2
HEMK1 HLF HLTF IDH2 IFT81 IL6ST JPT2 KLF3-AS1 LMF2 NREP OR10J1 PHKB PKP3 PLXNA1 RASL12 RFX1 SLC30A10 SLC38A6 TAF4 WWC2 ZNF821

Down-regulated or lower (42):
- ABCB6 (ATP binding cassette subfamily B member 6 (LAN blood group))
- AK2 (adenylate kinase 2)
- ANK2 (ankyrin 2)
- AP1S1 (adaptor related protein complex 1 subunit sigma 1)
- APBA1 (amyloid beta precursor protein binding family A member 1)
- APOC1 (apolipoprotein C1)
- ARID4A (AT-rich interaction domain 4A)
- ASGR1 (asialoglycoprotein receptor 1)
- ATXN7L1 (ataxin 7 like 1)
- BABAM2 (BRISC and BRCA1 A complex member 2)
- BET1 (Bet1 golgi vesicular membrane trafficking protein)
- BRD4 (bromodomain containing 4)
- CALCRL (calcitonin receptor like receptor)
- CAMK4 (calcium/calmodulin dependent protein kinase IV)
- CDKN2A (cyclin dependent kinase inhibitor 2A)
- CEP290 (centrosomal protein 290)
- CLN5 (CLN5 lysosomal BMP synthase)
- COL6A1 (collagen type VI alpha 1 chain)
- COPS8 (COP9 signalosome subunit 8)
- CPNE6 (copine 6)
- CTSD (cathepsin D)
- DTNA (dystrobrevin alpha)
- GFPT1 (glutamine--fructose-6-phosphate transaminase 1)
- GGA2 (golgi associated, gamma adaptin ear containing, ARF binding protein 2)
- GYG2 (glycogenin 2)
- HAVCR1 (hepatitis A virus cellular receptor 1)
- HBS1L (HBS1 like translational GTPase)
- HOXD10 (homeobox D10)
- IL16 (interleukin 16)
- KCNJ12 (potassium inwardly rectifying channel subfamily J member 12)
- NHLRC2 (NHL repeat containing 2)
- NR0B1 (nuclear receptor subfamily 0 group B member 1)
- NR0B2 (nuclear receptor subfamily 0 group B member 2)
- PSMB5 (proteasome 20S subunit beta 5)
- PTGES (prostaglandin E synthase)
- RECK (reversion inducing cysteine rich protein with kazal motifs)
- TALDO1 (transaldolase 1)
- TANC2 (tetratricopeptide repeat, ankyrin repeat and coiled-coil containing 2)
- TBC1D31 (TBC1 domain family member 31)
- TPI1 (triosephosphate isomerase 1)
- TUBB6 (tubulin beta 6 class V)
- ZSWIM1 (zinc finger SWIM-type containing 1)

Gene set: CPC007 A549 6H-psh 025-10.0
